Organism: Homo sapiens
Source: Enrichr library LINCS L1000 Chem Pert
Set type: genes differentially expressed after treatment with a drug or compound
Resource: https://clue.io/

Up-regulated or higher (70):
- CYP1A2 (cytochrome P450 family 1 subfamily A member 2)
- COL2A1 (collagen type II alpha 1 chain)
- C11orf71 (chromosome 11 open reading frame 71)
- FAM53B (family with sequence similarity 53 member B)
- AICDA (activation induced cytidine deaminase)
- ATP2B1 (ATPase plasma membrane Ca2+ transporting 1)
- SYK (spleen associated tyrosine kinase)
- GNS (glucosamine (N-acetyl)-6-sulfatase)
- C2orf72 (chromosome 2 open reading frame 72)
- KDM6A (lysine demethylase 6A)
- MYC (MYC proto-oncogene, bHLH transcription factor)
- FGF5 (fibroblast growth factor 5)
- MAT2A (methionine adenosyltransferase 2A)
- ALG12 (ALG12 alpha-1,6-mannosyltransferase)
- KIR3DL1 (killer cell immunoglobulin like receptor, three Ig domains and long cytoplasmic tail 1)
- ATP2A3 (ATPase sarcoplasmic/endoplasmic reticulum Ca2+ transporting 3)
- ECH1 (enoyl-CoA hydratase 1)
- NOSIP (nitric oxide synthase interacting protein)
- PRCP (prolylcarboxypeptidase)
- COPS8 (COP9 signalosome subunit 8)
- TEAD3 (TEA domain transcription factor 3)
- TLCD3A (TLC domain containing 3A)
- NFKBIA (NFKB inhibitor alpha)
- ARMC1 (armadillo repeat containing 1)
- GYPA (glycophorin A (MNS blood group))
- HAB1
- PRPF18 (pre-mRNA processing factor 18)
- RIPOR1 (RHO family interacting cell polarization regulator 1)
- PTMA (prothymosin alpha)
- KCNK1 (potassium two pore domain channel subfamily K member 1)
- AURKA (aurora kinase A)
- NR4A1 (nuclear receptor subfamily 4 group A member 1)
- ASGR2 (asialoglycoprotein receptor 2)
- RAB3GAP2 (RAB3 GTPase activating non-catalytic protein subunit 2)
- CAPN10 (calpain 10)
- PRAMEF11 (PRAME family member 11)
- DDB2 (damage specific DNA binding protein 2)
- ESR1 (estrogen receptor 1)
- SPDL1 (spindle apparatus coiled-coil protein 1)
- ATRX (ATRX chromatin remodeler)
- PRAMEF12 (PRAME family member 12)
- GPER1 (G protein-coupled estrogen receptor 1)
- COPA (coat protein complex I subunit alpha)
- PLAAT2 (phospholipase A and acyltransferase 2)
- IQGAP1 (IQ motif containing GTPase activating protein 1)
- BCL6 (BCL6 transcription repressor)
- ELOVL6 (ELOVL fatty acid elongase 6)
- IGSF9B (immunoglobulin superfamily member 9B)
- ARL8B (ARF like GTPase 8B)
- C2CD2L (C2CD2 like)
- ABCA3 (ATP binding cassette subfamily A member 3)
- ZWINT (ZW10 interacting kinetochore protein)
- TBC1D1 (TBC1 domain family member 1)
- HNF4A (hepatocyte nuclear factor 4 alpha)
- NR3C1 (nuclear receptor subfamily 3 group C member 1)
- IFNA14 (interferon alpha 14)
- ZWILCH (zwilch kinetochore protein)
- JPT2 (Jupiter microtubule associated homolog 2)
- LILRB3 (leukocyte immunoglobulin like receptor B3)
- WASHC4 (WASH complex subunit 4)
- NR3C2 (nuclear receptor subfamily 3 group C member 2)
- CCDC59 (coiled-coil domain containing 59)
- ZXDC (ZXD family zinc finger C)
- BHLHE40 (basic helix-loop-helix family member e40)
- CSF2RA (colony stimulating factor 2 receptor subunit alpha)
- SH3BP5 (SH3 domain binding protein 5)
- KRT5 (keratin 5)
- APOC4 (apolipoprotein C4)
- ZXDB (zinc finger X-linked duplicated B)
- ATP2B3 (ATPase plasma membrane Ca2+ transporting 3)

Down-regulated or lower (64):
- FGL2 (fibrinogen like 2)
- CD7 (CD7 molecule)
- MNAT1 (MNAT1 component of CDK activating kinase)
- EPOR (erythropoietin receptor)
- TP53BP1 (tumor protein p53 binding protein 1)
- ERG28 (ergosterol biosynthesis 28 homolog)
- CYP3A4 (cytochrome P450 family 3 subfamily A member 4)
- CEP104 (centrosomal protein 104)
- IGFBP3 (insulin like growth factor binding protein 3)
- TFDP1 (transcription factor Dp-1)
- ERVMER34-1 (endogenous retrovirus group MER34 member 1, envelope)
- USP14 (ubiquitin specific peptidase 14)
- NUSAP1 (nucleolar and spindle associated protein 1)
- GPD2 (glycerol-3-phosphate dehydrogenase 2)
- GSTZ1 (glutathione S-transferase zeta 1)
- ADH5 (alcohol dehydrogenase 5 (class III), chi polypeptide)
- GFPT1 (glutamine--fructose-6-phosphate transaminase 1)
- USP6NL (USP6 N-terminal like)
- EML3 (EMAP like 3)
- ACHE (acetylcholinesterase (Yt blood group))
- CEP57 (centrosomal protein 57)
- AFF1 (ALF transcription elongation factor 1)
- CENPC (centromere protein C)
- CUL9 (cullin 9)
- CFLAR (CASP8 and FADD like apoptosis regulator)
- ANKRD2 (ankyrin repeat domain 2)
- CELF2 (CUGBP Elav-like family member 2)
- SATB1 (SATB homeobox 1)
- CHM (CHM Rab escort protein)
- FASTKD1 (FASTK mitochondrial RNA regulator 1)
- CASKIN2 (CASK interacting protein 2)
- BBIP1 (BBSome interacting protein 1)
- ARHGAP25 (Rho GTPase activating protein 25)
- EI24 (EI24 autophagy associated transmembrane protein)
- HINT1 (histidine triad nucleotide binding protein 1)
- ADGRG1 (adhesion G protein-coupled receptor G1)
- BABAM2 (BRISC and BRCA1 A complex member 2)
- DPF2 (double PHD fingers 2)
- ATP5MG (ATP synthase membrane subunit g)
- ALDH18A1 (aldehyde dehydrogenase 18 family member A1)
- ACAA1 (acetyl-CoA acyltransferase 1)
- DNAJC16 (DnaJ heat shock protein family (Hsp40) member C16)
- SMNDC1 (survival motor neuron domain containing 1)
- CBLB (Cbl proto-oncogene B)
- CDK9 (cyclin dependent kinase 9)
- ACTL7A (actin like 7A)
- MBD1 (methyl-CpG binding domain protein 1)
- HOXA10 (homeobox A10)
- AKAP13 (A-kinase anchoring protein 13)
- PAX8 (paired box 8)
- CNDP2 (carnosine dipeptidase 2)
- CRISP3 (cysteine rich secretory protein 3)
- HESX1 (HESX homeobox 1)
- DMWD (DM1 locus, WD repeat containing)
- COPS2 (COP9 signalosome subunit 2)
- DNAAF2 (dynein axonemal assembly factor 2)
- ATP6V0E1 (ATPase H+ transporting V0 subunit e1)
- AP3S2 (adaptor related protein complex 3 subunit sigma 2)
- HFE (homeostatic iron regulator)
- NALF2 (NALCN channel auxiliary factor 2)
- RFC2 (replication factor C subunit 2)
- DVL2 (dishevelled segment polarity protein 2)
- CDX1 (caudal type homeobox 1)
- CNTN2 (contactin 2)

Gene list: CPC009 MCF7 6H-BRD-K00313977-10.0
